Gene list: CBL0137
Species: Homo sapiens
Database: Enrichr library Proteomics Drug Atlas 2023
Set type: proteins whose abundance changes after treatment with a compound
Resource: https://www.nature.com/articles/s41587-022-01539-0

Up-regulated or higher (145):
ABCD1, ABHD3, ACTB, ACYP2, ADIRF, AIF1L, AK2, ANLN, AOC1, APOE, ARHGAP19, ARPC3, ATP2C2, ATP5IF1, BOLA3, C1QTNF3, CASC3, CASP9, CASTOR2, CCN2, CCNF, CD40, CENPO, CERK, CKM,
CLASP1, CLCN5, COL14A1, COPRS, COQ6, CPEB3, CPN1, CRABP2, CRIP2, CROCC2, CUEDC2, DCAF17, DCLRE1A, DNAH8, DNAL1, DNPH1, DSTN, DYNLT3, EIF5A, ENO1, ERP29, F2, F5, FBXO4, FHIT,
FN1, GAS2L3, GLUL, HABP4, HAL, HBA1, IGFBP3, IGFBP5, IGSF8, INHBA, JPT2, KIFC3, KLHL22, LRRC28, LRRCC1, LRRK2, MAP3K20, MCOLN3, MTARC2, MYADM, MYBL2, MZT2A, NCKAP1L, NDRG2, NENF,
NRM, NUDT16, OSTM1, OTC, OTUD5, PARP16, PCBD1, PCBD2, PHPT1, PIGA, PLCD3, PLEK, PLPBP, POLR3G, POTEE, PPIE, PPP1R11, PRG4, PRKCB, PRR11, PSME1, PTP4A1, QSOX1, RAD51, RAP1B,
RCN1, RHOB, RNASE4, RNF17, RPLP2, RRN3, SAMD9, SERPINB8, SERPING1, SGSH, SLC2A3, SLC39A11, SLC44A2, SLC7A6OS, SMTN, SNAP91, SRSF9, SSR4, STMN2, SUV39H1, SVIP, TACC3, TAGLN, TAGLN2, TIMP3,
TK1, TMEM106C, TMOD2, TNFRSF10D, TP53, TPM2, TPM4, TPT1, TSPAN3, UBE2C, UBE2S, UBE2T, UFC1, UHMK1, UQCR10, USP22, VTN, WDR54, ZFP37, ZYX

Down-regulated or lower (144):
ACVR2A, ADM, AEBP2, AEN, AMOTL2, AREG, ARHGAP11A, ARHGEF39, BMPR1A, CCDC137, CCDC59, CCNA1, CDC25B, CDCA7, CDR2, CEBPB, CHTOP, DCAF13, DDX56, DERPC, DNAJC15, DUSP11, DUSP5, ELF2, ENC1,
FAM20C, FCF1, FEM1A, FLYWCH1, FYTTD1, GGNBP2, GMNN, GNL3, GPANK1, H1-0, H1-2, H1-3, H1-4, H1-5, H2AZ1, H4C1, HASPIN, HES1, HHEX, HMGCR, HNRNPA1, HOXB4, HP1BP3, HSH2D, HYLS1,
ID1, IP6K2, ISG20L2, JARID2, JUNB, KIF18B, KLF13, KLF5, LRIG2, MAFK, MARCHF7, MCL1, MDM2, MIIP, MYC, NAGS, NGRN, NIFK, NOL7, NOP16, NOP53, NOVA2, NR1D1, NSA2, ODC1,
PAXIP1, PDCD4, PDE4B, PER1, PMS2, POLDIP3, PPM1D, PPP1R15B, PPRC1, PRDM15, PRELID3B, QKI, RBIS, REST, RFX7, RITA1, RNF145, RPF1, RPL7L1, RPS19BP1, RPUSD4, RRP12, RRP36, RSL1D1, SENP5,
SH3RF2, SINHCAF, SLC25A28, STK17A, SURF6, SYTL3, TCEAL8, TGIF1, THAP1, TSC22D1, ULK1, USP37, UTP11, UTP14A, UTP23, WDR46, WEE1, WSB1, YY1AP1, ZC3H3, ZCCHC9, ZFAND5, ZFX, ZNF12, ZNF121,
ZNF146, ZNF189, ZNF22, ZNF3, ZNF337, ZNF341, ZNF385B, ZNF408, ZNF417, ZNF484, ZNF512, ZNF518A, ZNF526, ZNF593, ZNF627, ZNF696, ZNF770, ZNF805, ZSCAN25
